z-guggulsterone
Homo sapiens, Harmonizome dataset LINCS L1000 CMAP Chemical Perturbation Consensus Signatures

Set type: small molecule perturbation
Association: gene-small molecule associations by differential expression of gene following small molecule perturbation
Measurement: gene expression by L1000 assay

Increased expression (1):
- OR52A1 (olfactory receptor family 52 subfamily A member 1)

Decreased expression (3):
QPRT, FANCA, SMPDL3B
